Gene set: Output Neurogenic V-Svz Forebrain GSE103003 1
Species: Mus musculus
Database: Enrichr library RNAseq Automatic GEO Signatures Mouse
Study: GSE103003
Set type: genes differentially expressed between conditions of a GEO RNA-seq study

Up-regulated or higher (249):
Edil3, Ptprt, Rph3a, Parva, Cdh4, Mest, Chgb, Npy2r, Ca14, Tspyl4, Nap1l5, Vstm2b, Ndn, Siah3, Syt1, Pdzrn4, Vav3, Chd5, Ankfn1, Prr13, Nap1l3, Nrp1, Cntnap4, Hook1, Dlk1,
Efr3a, Ralyl, Tecta, Tafa2, Sdk2, St8sia4, Trhde, Pcdh11x, Plagl1, Npy, Rit2, Cdc50a, Marchf1, Stxbp6, Gpr153, AW551984, Dnajc6, Npnt, Ntng1, Ephb6, Tub, Nkain3, Gm7332, Man1a, Faim2,
Ntng2, Crtac1, Parm1, Tsc22d1, Pax6, Dgke, Zdbf2, Nt5dc3, Nell1, Pdgfa, Lmo3, Cdh20, Prnp, Ptprk, Chodl, Rtl5, Prokr2, Mapk4, Calb2, Krt73, Ccdc141, Rims4, Tchh, Htr1a, Rbm45,
Cdkn1a, Smarcd2, Ppm1l, Slitrk4, Dpp10, Gnpnat1, Cdh2, Dmd, Galnt14, Eln, Syt13, Fam20a, Lrrn1, Pcdh18, Syt6, Marchf4, Wif1, Mab21l1, Tmem130, Lmo1, Ptpru, Slc35b4, Cacng2, Grik1, Csgalnact1,
Disp2, C1qtnf1, Dcc, Id2, Tesc, Nkx2-1, Nrcam, Inpp4b, Rbfox3, Stac, Gria1, Met, Tox, Sorcs1, Kcna5, Nfib, Tmem215, Dner, Fli1, Olfm3, Rtl4, Peg3, Pcp4, Grm1, Pde1a,
Cacng5, Mcc, Lhx6, Gfra2, Cadm1, Tenm1, Krt17, Kcnip1, Fstl5, Sstr2, Cygb, Nsf, Htr7, Garnl3, Dab1, Efnb3, Blcap, Bpgm, Socs2, Cul4b, Prkcb, Efhd2, Lin7c, Cdh10, Atosa,
Adcy8, Tmem151a, Kcnv1, Spock1, Mpped2, Cbln2, Sst, Cbln4, Slc6a1, Negr1, Ppm1e, Pianp, Rcan2, Slc4a8, Zmiz1, Hrk, Vat1l, Pkia, Kctd16, Sv2c, Fbxo3, Spsb4, Pxylp1, Fxyd6, Zfp536,
Minar2, Col6a3, Nova1, Hipk2, Sez6l, Unc5d, Mical2, Thsd7b, Zfp37, Ksr2, Cd200, Tgfbr1, Ly6h, Sema3c, Tacr1, Gm26992, C9orf72, Ankrd34b, Abat, Golga7b, Pnma8a, Nxph1, Elmo1, Vsnl1, Shisal1,
Pth2r, Aff2, Mpdz, Celf4, Gria4, Pam, Trpc5, Cdh22, Igsf21, Hap1, Nrip3, Inpp1, Dpf3, Exph5, Trib2, Prmt8, Grin3a, Sla, Wdr6, Phyhipl, E130114P18Rik, Nos1, Fabp3, Hopx, Gprasp2,
Cpne4, Rasgef1b, Epha3, Kit, Lypd6, Zbtb46, Syt14, Pak3, Elavl2, Tmem145, Sox6, Fam110b, Sez6l2, Foxi3, Nfix, Scg2, Moxd1, Tbc1d30, Dlgap1, Ripor2, Gpr156, Nabp1, Gad2, Dcdc5

Down-regulated or lower (250):
Abracl, Acat1, Acot9, Adora1, Adora2a, Aga, Akna, Akt3, Anp32b, Anxa6, Arhgdib, Armh4, Arpp21, Arrdc4, Aurkb, Bcl11b, Bzw2, Cacna1h, Caln1, Carmil1, Cav1, Ccnb1, Ccnd1, Cd151, Cd24a,
Cd9, Cdca3, Cdca7l, Cdk1, Cenpm, Cfap298, Chek2, Chrm1, Cnn3, Cplx1, Cpne8, Crabp1, Cracdl, Crip2, Cryab, Csrp1, Csrp2, Ctnna1, Cxcl14, Dclk3, Dkk3, Dock1, Dpysl3, Drd2, Ece1,
Ednrb, Eef1a1, Efnb2, Emid1, Enc1, Enox1, Espl1, Exoc3l, Ezr, Fabp5, Fam181b, Fblim1, Fignl1, Flrt2, Foxp1, Foxp4, Frem2, Frmd4b, Fstl1, Fth1, G0s2, Gas7, Rgs16, Gltp, Gm10175,
Gm15500, Gm6136, Gm6180, Gmds, Gnal, Gng7, Gpr17, Gpr37l1, Gpr6, Gpx1, Grik3, Gsn, Gsto1, Gucy1a1, Gucy1b1, H2az1, H3f3a, Haus4, Hdac9, Hddc2, Hmgb2, Hs3st2, Htra1, Hunk, Igsf3,
Il1rap, Insig1, Iqgap3, Isoc1, Jam2, Jcad, Kcne5, Kif20a, Kif2c, Kirrel3, Klhl36, Knstrn, Lamc2, Laptm4b, Ldb1, Ldb2, Ldha, Ldlrad3, LHFP, Limd1, Litaf, Lmo4, Lrrn3, Lrrtm3, Mafb,
Mapk10, Mcm3, Mcu, Melk, Mettl15, Mfng, Mfsd8, Mmp11, Mmp17, Mn1, Pfn2, Mrpl40, Mrtfb, Msn, Msra, Mxd3, Nans, Ncaph, Ncoa1, Nedd9, Nek6, Neu4, Nfs1, Ngef, Nme2,
Myc, Npc2, Nradd, Nrep, Nsmce1, Nts, Nudt19, Nudt4, Ostf1, Otor, P2ry1, P4ha3, Paics, Pcbp2, Pcdh9, Pclaf, Pcna-ps2, Pcp4l1, Pde10a, Pde2a, Pde7b, Pdk4, Pdlim1, Pik3cd, Pimreg,
Plcb3, Plekhg2, Plin2, Plk2, Pllp, Pls3, Ppm1j, Ppp1r1b, Prdx6, Prkd3, Prox1, Prrt4, Pyroxd2, Raly, Ramp1, Rapgef5, Rarb, Rassf2, Rbm24, Rbp1, Rftn2, Rgs2, Rnd3, Rpl13, Rpl15-ps3,
Rpl3, Rpl3-ps1, Rpl4, Rpl6, Rpl7, Rplp0, Rps23, Rps27a, Rps4x, Rps6, Rpsa-ps10, Rrm1, Rtn4rl1, Rtraf, Rxrg, S100a10, S100a16, Sall1, Serpine2, Sfrp2, Sh3pxd2b, Skap2, Slain1, Slc10a4, Slc25a13,
Slc4a4, Sln, Smad3, Smoc1, Spc24, Spon1, Spry4, St3gal4, St6galnac5, Tgfa, Tgfb1i1, Tiam2, Tmem123, Tmem44, Tnr, Tspan9, Ttc39c, Vim, Vldlr, Wdr62, Wls, Wnt5a, Wwc2, Zfp740, Zfta
